K562 BUSULFAN 10NM 24H
Homo sapiens, Enrichr library Sciplex Drug Perturbation Signatures 2025

Set type: genes differentially expressed after treatment with a drug or compound
Resource: https://jaspar.elixir.no/

Up-regulated or higher (497):
AAK1 ABCC4 ABCF1 ABL1 ACLY ACVR1 ADGRL1 AEBP2 AFF1 AGAP1 AGK AGO3 AHCYL2 AK1 ALDH1A1 ALOX5 ANKRD17 ANXA11 API5 APOOL APRT ARB2A ARHGAP12 ARHGEF2 ARHGEF3
ARIH1 ARL15 ARMH3 ASCC1 ATF7IP ATG9A ATL2 ATP11B ATP1A4 ATP1B3 ATP5F1B ATP6V1A ATRX BABAM2 BAZ1B BAZ2B BCAS3 BCLAF1 BIRC6 BLTP2 BMPR2 BRD10 BRIP1 BSG BTAF1
BTN3A3 CACUL1 CALR CALU CAMK2G CAMSAP1 CANX CAPZB CCDC32 CCDC82 CCND2 CD63 CDC42 CDK6 CENPE CEP76 CFLAR CHD6 CHD9 CIAO1 CISH CIZ1 CLASP2 CLIC1 CLIC4
CLTC CLYBL CMSS1 CNNM2 CNNM4 CNOT6L COA1 COA7 COX4I1 CPPED1 CPT1A CRADD CREG1 CSNK1D CSPP1 CTBP2 CTPS2 CTSD CUL4A DCAF6 DCXR DDX3X DDX56 DENND1B DHX29
DIDO1 DKC1 DLAT DMD DMXL1 DNAH14 DNAJC1 DNAJC7 DYM DYNC1H1 E2F3 EDEM3 EIF4G1 ELAPOR2 ELP4 EMC3 EMP3 EMSY EPB41 EVI5 EXOC6 FAF1 FAM135A FAM20B FAM222B
FARSB FAU FBXL13 FBXL4 FGD6 FLOT2 FLVCR1 FNBP1 FOXK1 FOXP1 FTH1 FTL GAB2 GALNT5 GATAD2A GDA GIT2 GK5 GMCL1 GMDS GMPS GNAS GNGT1 GPBP1L1 GRAMD1A
GRB2 GSR GSTP1 GTF2E2 GYPE H1-2 H2AZ1 H2AZ2 HADHA HBE1 HEPH HIC2 HIPK2 HIVEP1 HM13 HNRNPLL HS2ST1 HSPA5 HSPB1 HSPG2 HYOU1 IARS2 IGF2BP1 IGF2BP3 IKZF1
IL6ST ILKAP ILRUN INSIG1 INVS JMJD1C KAT2B KAT6A KCNH2 KDELR1 KIAA0319L KIF13B KIF20B KLHL21 KMT2A KNL1 KTN1 LAMP2 LATS1 LMAN2 LMNA LOC112694756 LONP1 LPGAT1 LRBA
LRP10 LRRC59 MACROD1 MAN1A1 MAP1B MAP4K3 MAPK14 MAPK8IP3 MAPKAP1 MARCHF7 MARCKSL1 MBD4 MCU MECR METAP2 MIB1 MICU1 MIER1 MIMS2 MIPOL1 MKLN1 MPP2 MPZL1 MRTFA MRTFB
MSI2 MTCL2 MTR MYBBP1A MYDGF MZT2A NAA15 NACC1 NARS2 NCKAP1 NCOA4 NCOR1 NDST1 NDUFA5 NDUFS6 NDUFV3 NEBL NEDD4L NEK1 NEK7 NF1 NFE2L2 NOP56 NOSTRIN NPC1
NR6A1 NRIP1 NSUN2 NSUN6 NUCB2 NUCKS1 NUFIP2 NUP88 NUP98 OAZ1 OCIAD1 OGA OXA1L PABPC1 PACS1 PAFAH1B2 PAN3 PARP1 PARPBP PDAP1 PDIA4 PDIA6 PDZD8 PEAK1 PFN1
PGPEP1 PHACTR2 PHLPP1 PHYKPL PI4KA PIGU PIK3CB PIP4K2A PITHD1 PKM PLD3 PLIN3 PLOD1 PMM2 PPA1 PPIB PPIL2 PPM1E PPM1H PPP1R14B PPP1R9B PRKAR2A PRKD2 PRKDC PROS1
PRP4K PRPF38B PRPF8 PSMA7 PSME4 PTBP2 PTH2R PTPRC PTPRJ PTRH2 PUS7 PWWP2A QSER1 RAB3GAP2 RACK1 RALA RBM15 RBM33 RBM41 RCOR1 REEP3 RERE RERG RETREG3 RFWD3
RHAG RNASE1 RNF13 RNF138 RNF149 RNF181 RNF38 RPF2 RPL10A RPL13A RPL14 RPL27A RPL28 RPL32 RPL37A RPL8 RPLP0 RPLP1 RPN2 RPS12 RPS15A RPS16 RPS2 RPS23 RPS29
RPS3 RPS5 RPS6 RPS8 RPS9 RREB1 RRM1 RRP1B SACK1A SCAF11 SCAP SCYL1 SDHB SDHC SERPINA2 SET SF3B1 SFMBT2 SFTPA2 SFXN5 SGMS1 SIMC1 SLC20A2 SLC25A37 SLC38A2
SLC38A5 SLC39A11 SLC39A7 SLC4A2 SLC5A6 SLC7A6 SLX4IP SMAD5 SMARCC1 SNAP29 SNRPD2 SNRPD3 SNX1 SNX27 SON SORBS1 SORT1 SPCS1 SPCS3 SPIDR SPNS1 SPPL2A SRFBP1 SRPK1 SRPK2
SRRM2 SRSF10 SS18 SSR2 ST3GAL2 STARD7 STIM1 SUGP2 SUMO2 SUSD1 TALDO1 TANGO2 TARS1 TASOR2 TAX1BP1 TBC1D22A TBC1D5 TBCA TBL1XR1 TCF12 TCF20 TENT4B TEX10 TFRC TGFB1
THOC1 THRB TMC6 TMED10 TMEM164 TMEM59 TMOD3 TNFRSF1B TNIK TNNT1 TNRC6B TNRC6C TOMM20 TOPBP1 TPD52L1 TPR TRA2A TRAFD1 TRAP1 TRIM28 TRIM37 TRIM44 TRPS1 TRRAP TSC22D2
TTC28 TTL TUBA1C TUSC3 TXNDC12 TYW1 TYW1B UBA52 UBC UBE2D2 UBE2D3 UBE2N UBIAD1 UBXN2A UNC13D UQCRH USP3 USP32 UVSSA VIRMA WASF2 WDR12 WDR20 WDR82 WNT5B
WWP2 XPO6 XRN1 YLPM1 YTHDF1 YWHAG YY1 ZC3H8 ZDHHC14 ZFPM1 ZFPM2 ZFR ZKSCAN5 ZMYM4 ZMYND11 ZMYND8 ZNF26 ZNF609 ZNF638 ZNF7 ZNF804B ZNRF1

Down-regulated or lower (500):
ANKRD13C, CDC42BPA, NCAPG2, SSH2, CNKSR3, CBX3, JARID2, ERC1, SEC24D, MARCHF3, TOP6BL, SEC11A, SMAP1, PTGES3, RANBP10, CLHC1, DCTN2, PFKFB4, MCM9, NUP155, ADGRE2, FANCD2, SLC23A1, LIN9, GAB3,
TTC7B, TCAF1, YES1, CUL2, ALDOC, HELZ, VAPA, CENPC, MCM4, ARID1A, TMEM50B, CTNNA1, IPO7, ASH2L, TBX18, DCBLD2, TBC1D14, CHD4, KDM5C, VDAC2, SELENOF, CEP85L, USP25, KIF21A, ARHGAP18,
TXNIP, TMEM131L, UBE2L3, ZRANB2, SETD2, SH2B3, STAU2, OSBPL3, PRRC2C, SAMSN1, SPATS2L, SKIC3, TPM4, CENPP, ATAD2, PTPN7, PCM1, IQGAP1, MVD, SLC71A2, DENR, CCDC57, WDPCP, CMTM4, HNRNPA3,
COPE, PDCD11, PSMD14, PTPN12, SHLD2, RHCE, NR2C1, ELP6, NAA50, MPHOSPH9, CABIN1, KPNB1, GBE1, PLEKHM2, FBXW11, ST3GAL3, SNX3, ADGRV1, MMAB, MRPS18B, STRBP, SLC25A16, MMS22L, DNAJC6, RHOBTB3,
CCNY, TMEM165, GNPDA1, FBXO5, PPP6R2, POM121, TRIM27, ESRRB, MON2, UBL4A, NR3C1, ACO2, BCL2L1, AHDC1, TMEM209, TSLIG1, KLHDC10, THADA, SLC35D4, BMPR1A, S100PBP, STIL, DRC8, HMBOX1, ERI1,
SLC2A3, ARHGAP11B, RABEPK, LRCH3, SLC30A7, FLNA, TACC3, MAML2, MRPS31, FGGY, COLGALT2, DCTN4, MDC1, EIF2B3, PCDH9, FDPS, MED13, WAPL, ZNF367, FBXO11, DHX15, NQO2, BLTP3A, BRCA1, USP24,
TBCK, FKBP5, FLT1, UCK2, NFATC3, MKI67, GAPDH, WSB1, PDLIM5, NMU, LRPPRC, AP2A1, RPS13, TJP1, PPIP5K2, CDC42SE2, POLH, EIF5AL1, HECTD4, HERC1, PICALM, PSMB1, RAB1A, PRKCSH, SSR3,
UPF3A, MBNL1, WWC2, ANK3, ZNF451, SAFB2, LUC7L, MED27, SYNJ2, EIPR1, ZBTB20, ACTN4, CCDC12, DNAJA3, SIK2, TRAPPC10, STXBP5, GFPT1, XPO1, PRPF40A, DARS1, VMP1, MYO9B, TTC21B, CASS4,
NOL11, AFDN, COMT, ABCC1, PA2G4, KCTD20, UBR5, EIF3I, FBXW7, MCAM, SLC38A1, PUM1, BICRAL, DOCK11, MTCH2, ACBD6, ZNF33A, SAFB, DIS3L2, FDFT1, ADARB1, KRT8, PPFIA1, LIMS1, RAB8B,
SEPTIN9, NIPBL, STAT5B, KIF14, SUPT3H, PRDX5, DHDDS, UBE2R2, TLN1, FANCM, GOT2, SATB2, RCSD1, ATP13A3, NCALD, POU2F1, SFPQ, GPATCH2L, BLM, TUG1, CEP85, DLGAP3, ASPM, SEC24B, SLF2,
NAA35, ACSS2, CEP135, NFIA, ZNF566, RAB11FIP1, HEATR5B, RC3H1, CUL1, ETV1, SLC38A10, PRKCA, UTRN, FAM171A1, TAF1, DNAJA1, LDLR, NDE1, EXOC4, NUMB, SLC7A11, NECTIN2, ZFC3H1, DCAKD, FYB1,
CPED1, KIF18B, TNPO2, RYK, TAOK1, SPAST, NPAT, XRCC4, ARHGEF12, EML4, RBMX, NRF1, CDC14A, QPCTL, DOCK7, ECPAS, EEA1, TEAD1, USP34, DENND1A, IMMP2L, ACTN1, DBF4B, ITFG1, AFF4,
PDE4A, PPARGC1B, WRN, RPTOR, TYK2, FASTKD1, NT5C3A, P4HA1, PLCL1, SQSTM1, MEF2C, PHIP, WWOX, TBCE, P2RX1, SCARB1, ZFYVE9, ENOSF1, NDUFA10, PPP1CB, RIOK3, VCL, MEIS2, ANKS1A, RBM39,
AMOTL1, SHLD1, ZNF207, MACF1, PRKCB, SCMH1, HFM1, TIAM2, PIF1, RDX, MAST2, APTX, RAI14, EIF4G2, PDE8A, ORC4, PPP2R5A, MARCHF6, RPS6KC1, ADNP, ABL2, FANCC, YEATS2, CDC27, ARHGAP24,
MFSD2B, AKAP8, ENO1, SENP7, FBXO42, MLXIP, SUSD6, SCAND3, CDT1, SEC63, ABCB9, FBXO17, RELN, SZRD1, CYSTM1, SMYD3, ZC3HAV1, PLCB1, TPX2, CARD11, MAP2K1, PPP1R8, DNAJC5, AGPAT3, ITPR1,
MYLIP, NLK, ENSA, PKP4, NFAT5, SAMD4A, MACROH2A1, ZC3HC1, CYRIB, CRTC1, PIP5K1A, SMCHD1, ADD3, LMNB1, HBG1, LRRC8B, SORCS1, DNAJB6, COPB1, DCHS2, SYNGAP1, NR2F2, ZNF718, RAD51B, GLYR1,
GPC5, CLSPN, ZDHHC20, NKTR, YTHDC2, NDC1, SNTB2, ZNF292, STK35, DDX50, MICAL3, ACSL4, EIF2S3, LYPLA1, SKP1, AKAP9, RHEB, RAP1GDS1, SCAF8, RICTOR, TMEM184B, SUZ12, GATAD1, SHPRH, POFUT1,
CCDC91, WIPF2, DNMT3B, RO60, RBM20, FAM168B, FAM133B, XRCC2, RESF1, TMEM135, SASH1, SMARCA2, DCAF7, LCLAT1, LTBP4, DSCAM, KMT2E, EYA3, PITRM1, SHTN1, PTPRB, ELL2, PCED1B, POLA1, NACA,
PSMD1, ZNF782, TAF15, PCSK6, BMP2K, SCAI, BLTP1, RNF217, SEC16A, CNOT1, TIMP1, SEC23IP, RAD18, PNKP, RBPJ, CSNK2A2, RNASE3, KLF6, VDAC3, PHACTR4, SINHCAF, TRPC4AP, ASH1L, TAF4B, ATF7IP2,
HADHB, SQLE, PTBP3, DST, KATNA1, DEAF1, BRWD1, TAF2, TUBB, PXDN, MAPK1, PGK1, RIPOR3, ST6GAL1, LRP8, EPRS1, SLCO2B1, ARL5A, ASF1B, KHDC1, KIF4A, P4HB, MYO1D, KIF2A, SF3A3
